IKZF3
Homo sapiens, Harmonizome dataset CM4AI KOLF21J CRISPRi Gene Perturbation Atlas

IKAROS family zinc finger 3 (Aiolos). This gene encodes a member of the Ikaros family of zinc-finger proteins. Three members of this protein family (Ikaros, Aiolos and Helios) are hematopoietic-specific transcription factors involved in the regulation of lymphocyte development. This gene product is a transcription factor that is important in the regulation of B lymphocyte proliferation and differentiation. Both Ikaros and Aiolos can participate in chromatin remodeling. Regulation of gene expression in B lymphocytes by Aiolos is complex as it appears to require the sequential formation of Ikaros homodimers, Ikaros/Aiolos heterodimers, and Aiolos homodimers. Several alternative transcripts encoding different isoforms have been described, as well as some non-protein coding variants. [provided by RefSeq, Apr 2012] (NCBI Entrez Gene Database, 22806)

Set type: gene perturbation
Association: gene-gene perturbation associations by differential expression of gene A following perturbation of gene B
Measurement: gene expression by RNA-seq

Increased expression (260):
RGS9BP, ADAMTS9, GIP, ROBO4, ANKRD22, PLIN4, PRELP, NXPH3, DCAF4L1, ADAMTS15, SLC35G5, SOX14, SMARCD1, UNC13C, CARD18, ASB15, APOOL, PLCXD3, ZNF98, ARHGDIB, AKAP7, NTRK1, ZNF589, TMPRSS11D, STKLD1,
AGTR1, SOX1, PDE6A, PDE6C, NAPSA, NCF2, CASP3, SNPH, ACVRL1, CX3CR1, KHDRBS2, SPINK13, SLC37A2, GNPNAT1, ACOT12, CIART, VCX, TMC3, BDNF, FAM110D, GADL1, ADAMTSL2, AMD1, OSR2, GJB5,
AIFM3, MTTP, OR2J3, PAX2, PLCH2, OLIG1, TNC, TNFSF10, SNAP25, CA1, ADGB, TNFSF9, LOC124909439, GBP4, CAPN9, CCER2, GPR39, VN1R1, MGAT4D, RSBN1L, FRG2C, ASPNAT, EMG1, IGSF22, CYLC2,
ASB9, OTOF, ELFN2, MMP24OS, LOC114841035, H4C14, MUCL3, HOATZ, VXN, SPACDR, TAFA3, CABCOCO1, AJM1, CCN5, PAK5, CFAP65, CCDC9B, SFT2D2, MCUR1, TFEB, C1orf162, CD79B, ANXA10, LIX1, CALCA,
AXDND1, FAM78A, NPHP1, FOSL2, ARL5C, DMP1, PUSL1, TIFA, KLRF1, COG3, KCND3, PRDM7, CSAG3, ARL8B, COX8C, ARMC12, IL7R, ALG10B, POLD3, FOXI3, EXOC3L1, SPDYC, MYOT, LCMT1, ITIH2,
DACT3, CLEC4D, DNAJC15, SLC29A4, CAGE1, C2CD4B, PLEKHN1, BCO1, DNTT, ISL2, ISL1, TEKT5, PCDH12, SPATA4, GOLGA6B, KLF2, FNDC8, NSUN2, ODF2L, RGS11, CERS3, CST1, THTPA, SLC9B1, CXCR2,
CNKSR3, CYP2A6, LCN2, PDZRN4, FOXC1, PATE4, MYH7B, NYX, NKX6-2, ACTR3B, ADGRL3, WWOX, PCDHAC2, SCHIP1, ADRA2A, OR52N5, CFI, NLRP14, PSG6, SLC38A6, NCOA5, LRRK2, SIAH3, KLK6, CRISPLD1,
PSMG1, VSTM1, PLA2G12A, CRHBP, PRH2, SDS, INCA1, DAPL1, SLC36A3, HSPBAP1, VWC2L, IL17D, PAIP2, OXER1, PLA2G1B, NKPD1, TGM5, TTC36, JMY, ZNF804A, SLC34A2, AGPAT4, AGBL1, LOXL3, ZNF774,
GPD1, SPON2, ABCA6, SLC22A9, SPAG6, SLC10A4, FGF7, IL23A, BTBD16, SPDEF, RBP4, ACADL, IFI27, CD226, FOXP3, TBCEL, LPAR4, STARD5, LIG4, BOLL, SHOX, SCGB1A1, CARNS1, TIMP4, ECM1,
MAGEB17, KPNA7, PCDHGB6, MC5R, TSKS, APOL4, MLC1, NUTM2A, FGF10, RNF224, DEFB134, SHMT1, GREB1L, USP27X, SOCS5, SAPCD2, RB1CC1, ITGAE, PLCG2, CDC7, GRINA, PFDN5, GEMIN4, SLC9A7, XNDC1N,
NOX4, SLC4A1AP, RAD54L, NIP7, CCDC175, NID2, DAPK2, SLC45A4, UPP1, AP5M1

Decreased expression (167):
SLC30A7, MYL12A, MTMR4, CBLN1, TXNL4B, CHRM2, APRT, URGCP, CHAF1B, TAF5, MTMR2, CYP2S1, GINS1, L1TD1, MYH11, NSL1, PKD2, TIPE3, H2AC20, VPS37A, CSTF3, GNAZ, VPS18, TUSC1, CCDC62,
FN3K, ZNF614, B3GALT6, HP1BP3, PLAGL1, PRELID2, LMCD1, ZNF780A, RAD23B, INHBE, DYRK3, NLRX1, CENPT, GJB7, ABHD13, PSMB6, DHX40, USP8, YPEL5, GSG1L, FANCL, NOMO1, ZIM3, DECR2, RFFL,
TUBA1C, VPS13C, SYT4, ARMH4, PCSK7, H3-3B, CDK11A, GATD3, BUD23, VASP, TAF15, LIN7A, NFATC2, PPP1R14A, MROH7, CCDC40, AVIL, GYG1, ZNF350, CCDC102A, PCMTD2, PAFAH2, TEFM, VPS33A, SLC52A3,
DNHD1, LENG9, PEX12, SH2D7, IZUMO4, C1QTNF12, GARIN2, IL16, CLIP1, NANOS3, CRACDL, RAG1, GHRHR, TUBA3D, KIRREL2, ATP6V1G2, ZNF17, TRIM68, AKR1D1, LIPH, MAT1A, LRRC36, DCAF12L2, PTGDS, SFN,
DISP2, SCARB1, NDUFAF4, SDR42E2, SLC13A5, SLC14A2, NXNL2, MAOB, SMIM12, HSD17B2, ARG1, FBP2, BHLHA15, CDHR2, GLRX5, DAW1, SYNE1, ZNF699, GBX1, ADAM11, BRICD5, ABHD14B, ARHGEF25, LCN15, CCDC78,
CYP26A1, MFAP4, LRRC3, PSD2, NFKBIB, RAB3D, LARP1, DCXR, ARHGAP17, PHLPP2, TMEM272, TMEM200C, C2orf72, DPH1, ABI3, GPR143, CDH26, C20orf203, DBR1, MXRA8, SPTLC3, ELL3, INHBA, SLC25A48, ICAM1,
SYCE3, PLEKHO2, SLC25A29, TRIM58, NFE2L3, N4BP2L1, MFSD6L, DCAF4, SH2D3C, NSFL1C, ZNF880, GATD1, DPY30, TRAM2, SPRYD3, KLF15, MSS51
